# BRD-K50168500_canertinib_BT20_24_h_0.04_um

Organism: Homo sapiens
Source: Harmonizome dataset LINCS L1000 CMAP Signatures of Differentially Expressed Genes for Small Molecules
Set type: small molecule perturbation
Association: gene-small molecule associations by differential expression of gene following small molecule perturbation
Measurement: gene expression by L1000 assay

Increased expression (91):
- 1060P11.3
- ABHD4 (abhydrolase domain containing 4, N-acyl phospholipase B)
- ADD3 (adducin 3)
- AKAP7 (A-kinase anchoring protein 7)
- ALOX5 (arachidonate 5-lipoxygenase)
- AQP3 (aquaporin 3 (Gill blood group))
- ARID5B (AT-rich interaction domain 5B)
- BHLHE41 (basic helix-loop-helix family member e41)
- BST2 (bone marrow stromal cell antigen 2)
- C1RL (complement C1r subcomponent like)
- CCNG2 (cyclin G2)
- CCPG1 (cell cycle progression 1)
- CEACAM6 (CEA cell adhesion molecule 6)
- CEBPA (CCAAT enhancer binding protein alpha)
- CFB (complement factor B)
- CFD (complement factor D)
- CLDN4 (claudin 4)
- COL3A1 (collagen type III alpha 1 chain)
- COL5A2 (collagen type V alpha 2 chain)
- CRIP1 (cysteine rich protein 1)
- CXCL14 (C-X-C motif chemokine ligand 14)
- CYP4B1 (cytochrome P450 family 4 subfamily B member 1)
- EHF (ETS homologous factor)
- ELF3 (E74 like ETS transcription factor 3)
- EPHX1 (epoxide hydrolase 1)
- F13A1 (coagulation factor XIII A chain)
- FGFR2 (fibroblast growth factor receptor 2)
- FGFR3 (fibroblast growth factor receptor 3)
- FXYD3 (FXYD domain containing ion transport regulator 3)
- GABRP (gamma-aminobutyric acid type A receptor subunit pi)
- GAS1 (growth arrest specific 1)
- GJA1 (gap junction protein alpha 1)
- HEY1 (hes related family bHLH transcription factor with YRPW motif 1)
- HLA-DRA (major histocompatibility complex, class II, DR alpha)
- HMOX1 (heme oxygenase 1)
- HOPX (HOP homeobox)
- IFITM1 (interferon induced transmembrane protein 1)
- IGKC (immunoglobulin kappa constant)
- KRT13 (keratin 13)
- KRT19 (keratin 19)
- KRT4 (keratin 4)
- LAMP3 (lysosome associated membrane protein 3)
- LRIG1 (leucine rich repeats and immunoglobulin like domains 1)
- LY6E (lymphocyte antigen 6 family member E)
- MB (myoglobin)
- MDK (midkine)
- MPZL2 (myelin protein zero like 2)
- MX1 (MX dynamin like GTPase 1)
- MYO6 (myosin VI)
- PBX1 (PBX homeobox 1)
- PDCD4 (programmed cell death 4)
- PIP5K1B (phosphatidylinositol-4-phosphate 5-kinase type 1 beta)
- PLAAT4 (phospholipase A and acyltransferase 4)
- PLBD1 (phospholipase B domain containing 1)
- PLCB1 (phospholipase C beta 1)
- POSTN (periostin)
- PRKAR2B (protein kinase cAMP-dependent type II regulatory subunit beta)
- PRKCB (protein kinase C beta)
- PRSS8 (serine protease 8)
- PSMB10 (proteasome 20S subunit beta 10)
- PSMB8 (proteasome 20S subunit beta 8)
- PYCARD (PYD and CARD domain containing)
- RAB11FIP1 (RAB11 family interacting protein 1)
- RAB31 (RAB31, member RAS oncogene family)
- RARRES1 (retinoic acid receptor responder 1)
- RASSF2 (Ras association domain family member 2)
- ROBO1 (roundabout guidance receptor 1)
- RTN2 (reticulon 2)
- S100A8 (S100 calcium binding protein A8)
- S100A9 (S100 calcium binding protein A9)
- S100P (S100 calcium binding protein P)
- SEL1L3 (SEL1L family member 3)
- SELENOP (selenoprotein P)
- SPARC (secreted protein acidic and cysteine rich)
- SULT1A1 (sulfotransferase family 1A member 1)
- SULT1A2 (sulfotransferase family 1A member 2)
- SYBU (syntabulin)
- TCIM (transcriptional and immune response regulator)
- TMEM47 (transmembrane protein 47)
- TMT1A (thiol methyltransferase 1A)
- TNFAIP6 (TNF alpha induced protein 6)
- TNS1 (tensin 1)
- TRIM38 (tripartite motif containing 38)
- TRPS1 (transcriptional repressor GATA binding 1)
- TSC22D3 (TSC22 domain family member 3)
- TSPAN12 (tetraspanin 12)
- TSPAN13 (tetraspanin 13)
- TUBA1A (tubulin alpha 1a)
- VCAN (versican)
- WIPI1 (WD repeat domain, phosphoinositide interacting 1)
- XIST (X inactive specific transcript)

Decreased expression (46):
AMIGO2, AREG, CAV1, CCDC86, CCN1, CCND1, CCNE2, CDC42, CLTB, CST7, CTNNAL1, DKK1, DUSP4, EGFR, EGR1, ENO1, F3, FOSL1, GAL, GDF15, IER3, IFRD2, IGF1R, ITGB5, JUN,
MET, MRPS2, NME1, NT5E, PAEP, PFKP, PHLDA2, PLAU, PLS3, RIOX2, SH3BP4, SLC43A3, SMURF2, SORD, SPRED2, SPRY2, TGFBI, TNFRSF11B, TUBB6, UTP14A, YWHAE
